CPC018 ASC 24H-t 0070907-10.0
Homo sapiens, Enrichr library LINCS L1000 Chem Pert

Set type: genes differentially expressed after treatment with a drug or compound
Resource: https://clue.io/

Up-regulated or higher (46):
- ABCE1 (ATP binding cassette subfamily E member 1)
- ACSF2 (acyl-CoA synthetase family member 2)
- ADD3 (adducin 3)
- AKT3 (AKT serine/threonine kinase 3)
- ASAH1 (N-acylsphingosine amidohydrolase 1)
- ASMT (acetylserotonin O-methyltransferase)
- ATXN10 (ataxin 10)
- BACE1 (beta-secretase 1)
- BEX4 (brain expressed X-linked 4)
- BLK (BLK proto-oncogene, Src family tyrosine kinase)
- CARD8 (caspase recruitment domain family member 8)
- CBLB (Cbl proto-oncogene B)
- CBR3 (carbonyl reductase 3)
- CDH4 (cadherin 4)
- CHML (CHM like Rab escort protein)
- CLN3 (CLN3 lysosomal/endosomal transmembrane protein, battenin)
- CNOT7 (CCR4-NOT transcription complex subunit 7)
- COMT (catechol-O-methyltransferase)
- CPNE6 (copine 6)
- CUL4B (cullin 4B)
- CYP3A43 (cytochrome P450 family 3 subfamily A member 43)
- DBH (dopamine beta-hydroxylase)
- DICER1 (dicer 1, ribonuclease III)
- EPHA2 (EPH receptor A2)
- FBXW10B (F-box and WD repeat domain containing 10B)
- GHITM (growth hormone inducible transmembrane protein)
- GYS1 (glycogen synthase 1)
- HEG1 (heart development protein with EGF like domains 1)
- HMG20B (high mobility group 20B)
- HTT (huntingtin)
- HUS1 (HUS1 checkpoint clamp component)
- IL17RC (interleukin 17 receptor C)
- IL22RA1 (interleukin 22 receptor subunit alpha 1)
- IL27RA (interleukin 27 receptor subunit alpha)
- KCNF1 (potassium voltage-gated channel modifier subfamily F member 1)
- KIAA0485
- LDB3 (LIM domain binding 3)
- LIMK1 (LIM domain kinase 1)
- MTF2 (metal response element binding transcription factor 2)
- MTMR7 (myotubularin related protein 7)
- OAZ2 (ornithine decarboxylase antizyme 2)
- PPFIBP1 (PPFIB scaffold protein 1)
- PPP1R14B (protein phosphatase 1 regulatory inhibitor subunit 14B)
- PPP4C (protein phosphatase 4 catalytic subunit)
- RENBP (renin binding protein)
- TMEM267 (transmembrane protein 267)

Down-regulated or lower (84):
- CD84 (CD84 molecule)
- ETNPPL (ethanolamine-phosphate phospho-lyase)
- HMBS (hydroxymethylbilane synthase)
- IGFBP1 (insulin like growth factor binding protein 1)
- CXCL2 (C-X-C motif chemokine ligand 2)
- ITCH (itchy E3 ubiquitin protein ligase)
- PSTPIP1 (proline-serine-threonine phosphatase interacting protein 1)
- CA4 (carbonic anhydrase 4)
- CATSPERZ (catsper channel auxiliary subunit zeta)
- ADRB3 (adrenoceptor beta 3)
- KLHL22 (kelch like family member 22)
- MSH6 (mutS homolog 6)
- ADRA1A (adrenoceptor alpha 1A)
- CDC20 (cell division cycle 20)
- VPS51 (VPS51 subunit of GARP complex)
- CLTA (clathrin light chain A)
- VENTXP1 (VENT homeobox pseudogene 1)
- CR2 (complement C3d receptor 2)
- IL1A (interleukin 1 alpha)
- AHCYL2 (adenosylhomocysteinase like 2)
- APOE (apolipoprotein E)
- GLRX5 (glutaredoxin 5)
- GPX1 (glutathione peroxidase 1)
- ARHGAP28 (Rho GTPase activating protein 28)
- BAMBI (BMP and activin membrane bound inhibitor)
- NTRK2 (neurotrophic receptor tyrosine kinase 2)
- CCL8 (C-C motif chemokine ligand 8)
- CIZ1 (CDKN1A interacting zinc finger protein 1)
- DNAJC9 (DnaJ heat shock protein family (Hsp40) member C9)
- ASPH (aspartate beta-hydroxylase)
- PPWD1 (peptidylprolyl isomerase domain and WD repeat containing 1)
- ZXDB (zinc finger X-linked duplicated B)
- DLEC1 (DLEC1 cilia and flagella associated protein)
- EXOSC4 (exosome component 4)
- CDS2 (CDP-diacylglycerol synthase 2)
- ATXN2 (ataxin 2)
- HOXA6 (homeobox A6)
- BUB1 (BUB1 mitotic checkpoint serine/threonine kinase)
- ATRX (ATRX chromatin remodeler)
- DSG2 (desmoglein 2)
- UFM1 (ubiquitin fold modifier 1)
- BFAR (bifunctional apoptosis regulator)
- NRIP1 (nuclear receptor interacting protein 1)
- BTN2A1 (butyrophilin subfamily 2 member A1)
- BBS10 (Bardet-Biedl syndrome 10)
- ITGAV (integrin subunit alpha V)
- ARSD (arylsulfatase D)
- CXCR3 (C-X-C motif chemokine receptor 3)
- FYN (FYN proto-oncogene, Src family tyrosine kinase)
- CACYBP (calcyclin binding protein)
- FAM53B (family with sequence similarity 53 member B)
- CHN1 (chimerin 1)
- KIRREL1 (kirre like nephrin family adhesion molecule 1)
- AMZ2 (archaelysin family metallopeptidase 2)
- ATP2B2 (ATPase plasma membrane Ca2+ transporting 2)
- NAXD (NAD(P)HX dehydratase)
- COG7 (component of oligomeric golgi complex 7)
- CDC40 (cell division cycle 40)
- DCAF15 (DDB1 and CUL4 associated factor 15)
- CFAP45 (cilia and flagella associated protein 45)
- NOTCH1 (notch receptor 1)
- MFSD1 (major facilitator superfamily domain containing 1)
- NEU2 (neuraminidase 2)
- SQSTM1 (sequestosome 1)
- ICAM3 (intercellular adhesion molecule 3)
- CTSZ (cathepsin Z)
- GFAP (glial fibrillary acidic protein)
- NRF1 (nuclear respiratory factor 1)
- BMP3 (bone morphogenetic protein 3)
- SPP1 (secreted phosphoprotein 1)
- HDAC6 (histone deacetylase 6)
- FRK (fyn related Src family tyrosine kinase)
- PDZK1 (PDZ domain containing 1)
- ABL1 (ABL proto-oncogene 1, non-receptor tyrosine kinase)
- GJB5 (gap junction protein beta 5)
- MINAR1 (membrane integral NOTCH2 associated receptor 1)
- LRRC41 (leucine rich repeat containing 41)
- CHST3 (carbohydrate sulfotransferase 3)
- TBC1D16 (TBC1 domain family member 16)
- EIF5B (eukaryotic translation initiation factor 5B)
- ZXDC (ZXD family zinc finger C)
- HK2 (hexokinase 2)
- HPCAL4 (hippocalcin like 4)
- PLEKHM1 (pleckstrin homology and RUN domain containing M1)
